Organism: Homo sapiens
Source: Enrichr library LINCS L1000 Chem Pert
Set type: genes differentially expressed after treatment with a drug or compound
Resource: https://clue.io/

Up-regulated or higher (28):
- CEP97 (centrosomal protein 97)
- OLFML2B (olfactomedin like 2B)
- ZNHIT6 (zinc finger HIT-type containing 6)
- APPBP2 (amyloid beta precursor protein binding protein 2)
- DDR2 (discoidin domain receptor tyrosine kinase 2)
- LOC440434
- PRR5 (proline rich 5)
- BAD (BCL2 associated agonist of cell death)
- JUN (Jun proto-oncogene, AP-1 transcription factor subunit)
- CCKAR (cholecystokinin A receptor)
- MARS1 (methionyl-tRNA synthetase 1)
- RRAGA (Ras related GTP binding A)
- DAXX (death domain associated protein)
- CREB3L1 (cAMP responsive element binding protein 3 like 1)
- ZNF79 (zinc finger protein 79)
- CLEC1B (C-type lectin domain family 1 member B)
- ERLIN1 (ER lipid raft associated 1)
- PIK3R3 (phosphoinositide-3-kinase regulatory subunit 3)
- WASHC3 (WASH complex subunit 3)
- DNAJB4 (DnaJ heat shock protein family (Hsp40) member B4)
- CDHR1 (cadherin related family member 1)
- CASKIN2 (CASK interacting protein 2)
- SNHG20 (small nucleolar RNA host gene 20)
- ALDH9A1 (aldehyde dehydrogenase 9 family member A1)
- ADH5 (alcohol dehydrogenase 5 (class III), chi polypeptide)
- CRBN (cereblon)
- ALDOA (aldolase, fructose-bisphosphate A)
- SYNRG (synergin gamma)

Down-regulated or lower (45):
CAPN10, SH3BP5, HEY1, CYLD, ALDH7A1, CTBP2, KIR3DL1, ABCC6, ALDH3A2, CTNNA1, HOMER2, CAV1, SMNDC1, DSG2, NALF2, POP4, C11orf71, ADSS2, HTR3A, CEP72, ID4, NAXD, CHD7, PCLAF, DTX2,
MTMR1, ADCK2, CHD8, APBB2, HLA-DMA, ITCH, GUF1, LINC01565, ITGB4, GATA3, KCNJ16, BATF, ITGA2B, CUL9, HMGCS1, MTERF3, FGFR2, COPZ2, NOSIP, CACNG4

Set: CPC013 A375 6H-BRD-K68437527-10.0
